Organism: Homo sapiens
Source: Enrichr library LINCS L1000 Chem Pert
Set type: genes differentially expressed after treatment with a drug or compound
Resource: https://clue.io/

Up-regulated or higher (31):
PAIP1, PTK2B, GPATCH1, ATN1, INTS3, GNL3L, MYDGF, NALF2, ABHD2, MELK, SGF29, DNAI2, CCL18, FBXO9, NOS3, ATP1A1, CCDC106, GCLC, APOOL, ASIC2, GABBR2, FPGS, PPP1R14B, ERC2-IT1, ADRA1A,
CTRB2, BAZ2A, CEP290, GAPDH, AQP1, PHKB

Down-regulated or lower (27):
ADAM20, ADAMTS7, ASAP3, ASS1, ATP5PD, ATXN10, AVEN, BCR, CACNA1I, CEP68, CLU, COA1, COL16A1, EID1, ENSA, FPR2, GTF2E2, HAX1, HMGA2, IGF2R, IGFALS, INHBE, KIF14, MIA2, NTRK2,
PHC1, SLC5A6

Set: CPC006 PC3 24H-tl hras26 brd-k01877528-10.0
